# GSE201309 1 V 2 MATRINE HUMAN

Organism: Homo sapiens
Source: Enrichr library RummaGEO DrugPerturbations 2025
Set type: genes differentially expressed after treatment with a drug or compound
Resource: https://rummageo.com/

Up-regulated or higher (547):
SLCO3A1, GCLC, IL16, ZNF251, TMEM38A, CLEC11A, XBP1, YWHAQ, ORAI2, FBXW4, MAPK14, TSPAN5, PLXNC1, SH3YL1, EDEM2, TOX4, BASP1, TBC1D1, ERLIN1, CLEC5A, ZNF33A, QSOX1, OXER1, COQ2, MT2A,
PPARG, CYSLTR1, CTSA, CALR, GABPB2, COX8C, PYGL, CDKN2A, PLTP, TSPAN3, CDA, SEC14L2, SPRY2, TMEM132E, GM2A, TGM5, PLEKHB2, ASB2, DUT, FCGRT, XRN2, EMILIN2, ADGRA3, MANEAL, MCEMP1,
ACAD9, LSP1, EPB41L3, GPNMB, CUL4A, CACNA2D4, CD300LF, CSGALNACT2, SYK, MARCO, PIK3AP1, SH3KBP1, PRDM13, RGS19, TANC1, ARRB2, PPT1, SCAMP5, FCAR, CASZ1, MANF, CDKN2B, CARD8, ITSN2, HTRA1,
CD4, IGSF10, BCL2A1, ACSL1, KLHL31, PRL, GLYAT, TRIM26, GJB2, GALNT2, INAVA, CXCR3, TBC1D5, SLAMF8, HOXA9, STAC3, GOLM1, UBE2L6, INPP5A, CD37, TWIST2, SPI1, COL4A2, ANKRD10, MCMBP,
HS6ST1, BTBD6, RILPL2, CCN3, NEK9, ACOX2, MEIS1, CXCR4, ACD, HACD2, BRD3OS, RHOF, VAV1, RASD2, PCOLCE2, ETV5, RCAN1, VIT, BCL11A, AVL9, KIF23, IL18, KCNQ1, M6PR, TGOLN2,
DOK2, MS4A14, LACC1, DMAP1, NOD2, PDE9A, EPOP, POFUT1, ABHD12, HS3ST2, MAP2K3, TXNRD3, ARHGEF7, NEMP2, CHAMP1, LLGL1, FUT8, JAG1, PRDM8, B4GALT5, CDCA7L, RAB32, ARHGDIB, SVIL, ST6GALNAC3,
PTDSS1, FPR2, SMIM24, RNASET2, TBC1D8, GSDMD, NAAA, LUZP1, IRS2, GOLGA7B, CRACDL, WDFY1, MAFB, TMSB4X, GNAI2, HLA-E, RCBTB2, FLRT1, LGALS8, COTL1, CCL23, SERPINB1, LHX2, ESYT2, PPP1R18,
LRPAP1, TNFRSF1A, DEF6, CHD3, TBC1D2B, ALDH18A1, NRGN, FUT4, VGLL4, TSHZ1, WAS, EIF4G3, TRIM8, NEIL3, CRTC1, CLEC12B, FES, MAN2B1, PLPP6, UNCX, NXPE3, LAMP1, CASP1, CPAP, DUSP7,
CEACAM21, SNTB1, ETV6, FXYD6-FXYD2, PNMA6E, LIMA1, HS1BP3, APP, SMIM3, CD68, RPP25, ERCC5, ODAD2, TOR1AIP1, TASL, CD44, VENTX, PTPN9, PLEKHA2, TMEM243, ZFP36L2, CCZ1B, SRGN, ITGA4, DYNC1I2,
MCTP2, SLC23A1, KAZALD1, NOMO3, ZNF549, HNRNPUL1, TAFA3, NCKAP1L, IL6R, CSF2RB, POU4F1, ZRANB1, PLAA, PCNX1, METAP1D, CNTNAP4, MANBA, CD99L2, HEXA, ST3GAL1, IFIH1, FCN1, HCLS1, ARHGEF6, WASHC5,
LTB4R, FOXF1, PTPN6, OLIG1, PRSS12, LPXN, RNF130, CCDC150, POLR1B, ELMO1, MAP3K13, CLEC4D, NOD1, RNASE2, KLHL9, IPO5, ZBTB18, DLX1, LRCH1, PVR, BMF, S100B, PRNP, SERPINB2, PXK,
TNNI2, NSF, INSR, RCN1, GLMN, GCNT1, FAM135B, TUBGCP3, MESD, ZNF438, SPTLC2, RNASE3, ARHGEF40, NSMAF, ZCCHC3, SELPLG, PLPPR2, ZDHHC3, GBE1, VLDLR, MGAT5, SLC1A4, DGKI, PDK3, GTF3C4,
NCOA5, PTPRC, PLPP5, C1orf21, CD47, TMC8, RFX5, DUSP3, ACSL5, GMFG, KPNA1, ARHGEF10, LPCAT1, NRP2, MGLL, DIS3L, PAPSS1, NME8, FUT7, CRTAP, PYCARD, SOBP, ITM2C, ITGA5, NPC2,
GPD1L, IRF2BP2, MED26, HCK, FAR2, TNFRSF10B, SSH2, ADA, ANKRD44, RPN1, ITSN1, RAB7A, CCDC92, RFLNB, PYHIN1, NT5C2, CDC42EP3, LAPTM5, IKBKE, PIK3CG, CD244, SH3RF3, RENBP, FNTA, RBMS1,
PCCA, EBF3, RALB, TBXA2R, GPT2, UPK3B, RFT1, GAS7, CLINT1, MX2, STIMATE, SMARCA2, KIF3B, WWC3, RAB8A, KRT86, SLC66A2, IDS, SLCO4C1, CHSY1, ADGRE2, ZCWPW1, IDH1, ADARB1, MSN,
IVD, DAPK1, ANKRD35, USP48, ERLN, LRRC8D, PRKCD, CSF2RA, RRBP1, NCSTN, P4HB, GNA12, TFDP1, ELANE, SPIDR, POU2F2, SLC39A11, CIDEB, RCSD1, DUSP6, PTPRU, IL10RA, STOX2, SLC16A3, BORCS7,
TARBP1, NOP14, RCAN3, CNPY4, TMED10, PODXL, CAP1, FABP5, LMCD1, GOLGA8O, DPYD, TLN2, ANXA4, ZBTB16, GADD45B, UHRF2, APMAP, ARHGAP26, LCP2, TMED3, HEXB, ZNF395, ADAM15, SLC25A12, RHBDF2,
PECAM1, RASSF3, BBX, PCDHGA5, LRMDA, SLC7A8, TECPR2, ARPC2, GPRIN3, DENND11, MLEC, IL2RG, ERG, GNS, GPC1, KIAA0930, C1orf162, CPT1A, BDH1, TLNRD1, PBXIP1, USP4, DENND1A, MAPKAPK3, SULT1A1,
JDP2, SLC25A32, SEPHS1, TGFBR2, BIN2, TMEM39A, ELMO2, RORB, MCU, SEC24D, SIGLEC5, MCM6, BTBD7, ERCC1, PKN1, KIF5C, VAT1, STK39, CTDSPL, B3GALT6, SNRK, AAK1, FNDC3B, MSTN, ACSS1,
NEURL1B, PIK3R1, VDR, TMTC4, TAOK3, KCNN2, CCNA1, PRKAG2, CTSS, MCTP1, TRIM44, NUDT19, ESYT3, HASPIN, YWHAG, P2RY8, RECK, KBTBD11, TCF19, SF3B1, NPTN, PTGER2, PTPRA, LOC102724428, PDE4B,
LAMP5, MYB, APOBEC3B, GLRX, EDEM1, ANG, SUPT16H, CELF2, ACY3, ANKRD13D, ZEB2, MERTK, COA7, EFHD2, TXNDC5, LMO7, TPP2, FNBP1, IFT57, TPM4, GBA1, FCGR1A, CNPY3, ANXA6, SETD7,
NTPCR, LIPN, NFKB1, LMO1, CD99, FGR, ANKRD27, WDR82, MRAS, APLP2, KLF13, NONO, ATP9A, KCNK6, RAB29, PYGB, CNTD1, ADPGK, SORBS3, WBP2NL, CEACAM4, SLC39A14

Down-regulated or lower (589):
AATF, ABCA7, ABCB1, ABCB6, ABCB8, ABO, ACCS, ADAMTS3, ADAMTSL4, ADAMTSL5, ADD2, ADGRB3, ADGRV1, AFMID, AGBL3, AGK, AIFM2, AKR1B1, AKR1C1, AKR1E2, ANKS6, ANO9, ANXA3, APLNR, APOBEC3C,
APOC1, AQP10, AQP3, ARHGEF12, ARL15, ARMCX3, ARMCX6, ARPC5L, ARRDC3, ARRDC4, ARVCF, ASAH2, ASH2L, ASIC4, ASNS, ASTN1, ATF6, ATF7IP2, ATG10, ATP7B, B4GALNT4, BAIAP2L1, BCAR1, BCL2L1, BCL6B,
BEND7, BEX2, BIVM, BLMH, BPGM, BSDC1, BTBD3, BTG3, BTNL9, C1GALT1C1L, C1orf159, C5orf63, C6orf89, CA2, CA8, CADM2, CALB1, CAVIN2, CCDC34, CCDC50, CCDC71L, CDC42BPA, CDC42BPG, CDC42EP1, CDC45,
CDH18, CFAP95, CFH, CFHR4, CHST2, CISD1, CKB, CLCN4, CNKSR3, COCH, COG4, COL18A1, COL25A1, COMTD1, CORO1C, CPED1, CR1L, CRKL, CRLF3, CRYAB, CRYBG2, CSMD1, CT45A10, CT45A8, CT55,
CTAG2, CTCFL, CTPS2, DCAF4, DCAF4L2, DDN, DDR1, DEPDC7, DES, DEUP1, DGCR6L, DGCR8, DHDH, DHRS11, DHRS13, DLC1, DLL4, DMPK, DNAAF3, DNAJC6, DNAJC9, DNMT3B, DOK7, DOLPP1, DPH5,
DPH7, DUS4L-BCAP29, DUSP12, DUSP13A, DUSP21, DVL1, DYNLL2, E2F7, ECHDC3, EEIG2, EGFL7, EGFL8, EGLN3, EIF2B1, EIF2B3, ELAPOR2, ELOA, ELOVL6, ENPP3, ENTPD3, EPB41, EPB41L2, EPB42, EPCAM, EPOR,
ERMAP, ESPN, EVA1B, EXO1, FAM124B, FAM13A, FAM171A1, FAM241B, FAXDC2, FCSK, FDXR, FECH, FGF5, FGFR3, FKBP9, FLOT2, FMR1NB, FOXA2, FOXD3, FOXL2, FRRS1, FSCN1, FTH1, FUNDC2, FYN,
G0S2, GABRE, GABRG1, GABRQ, GADD45A, GADD45G, GAGE1, GAGE12J, GALM, GALNT11, GATA1, GATA2, GEMIN5, GIPC1, GJD3, GOLGA2, GPSM1, GRAMD2B, GRID1, GRID2, GSPT2, GSTT1, H2AC25, H2AC4, H2AC6,
H2BC12, H2BC15, H2BC4, H3C7, HAND2, HCCS, HDAC4, HEPACAM2, HEPH, HEY1, HIC2, HIRA, HMBS, HMGN3, HNRNPAB, HNRNPLL, HOXB2, HOXB3, HOXB4, HOXB6, HOXB7, HOXB8, HOXB9, HPGD, HRC,
HS3ST3A1, HSD3B7, HSPA1A, HSPA1B, ICAM4, ICAM5, ID1, IFITM1, IGF1, INHA, IQSEC2, ISOC1, ISYNA1, ITM2A, JAG2, KCNC3, KCNH2, KCNJ8, KCNK1, KHDRBS3, KIF13A, KIF1A, KIF20B, KIFC3, KLF1,
KLF11, KLHDC4, KLK1, KMT5A, KRABD3, KRT18, KSR1, LAPTM4B, LEF1, LEPROT, LINGO1, LNX1, LOC102723407, LOC102724560, LONP1, LONRF2, LRP10, LRP12, LRRC61, LRWD1, LSR, MAGEA1, MAGEA3, MAGEA6, MAGEA9B,
MAGEB1, MAGEB2, MAGEC1, MAGEC2, MAGEF1, MAN1A1, MAPK1, MAPK11, MAPK15, MAPRE2, MAPRE3, MARCHF6, MARCKSL1, MARVELD1, MATK, MBOAT2, MCM10, MEAK7, MECOM, MEF2C, MEIOB, METTL13, MFSD2B, MIMS2, MKRN3,
MKS1, MLLT11, MLXIPL, MOB3B, MOCS1, MPZL1, MTHFR, MTMR9, MTSS2, MUSK, MXRA8, MYH10, MYO1D, NANOS3, NAT9, NBPF4, NBPF6, NBR1, NCKAP1, NCOA3, NDN, NEBL, NES, NFATC4, NFE2,
NHSL3, NIPA1, NLK, NLRP1, NLRP2, NME3, NMT1, NOSTRIN, NOTUM, NSUN2, NUDT12, NUP62CL, OR51B4, OR52D1, OR8G5, OSBP2, OSBPL6, OSR2, OTUD7B, P2RY1, PABPC1L, PABPC4, PACSIN1, PAGE5, PALM3,
PAX6, PAX9, PCDH1, PCSK1N, PCSK6, PCSK9, PDE4DIP, PDLIM1, PDLIM5, PFKM, PGAP4, PHF19, PHLDB1, PICALM, PIM2, PITHD1, PITX1, PKLR, PKMYT1, PKN3, PKP3, PKP4, PLCD1, PLEKHA5, PLEKHH3,
PLGLB2, PLXNB2, POGLUT2, POLR3A, PPIL2, PPM1F, PPME1, PPP1R16B, PPP2R2C, PPP3CC, PRICKLE1, PRKAB1, PRKAR2B, PRPF38B, PRSS21, PRTFDC1, PSTPIP2, PTGFRN, PTK7, PTP4A3, PTPRR, QPRT, RAB3IL1, RAI14, RAP1GAP,
RAPGEF6, RASL10B, REEP6, RERG, REXO2, RHAG, RHOXF2, RHOXF2B, RNF138, RNF182, RNFT2, ROBO2, RTKN, SACK1A, SAGE1, SALL2, SAMHD1, SCIN, SDC3, SDCBP, SDF2L1, SEPTIN11, SEPTIN5, SEPTIN8, SERF1A,
SERPINF1, SGMS1, SGPP1, SH2D3A, SH3BGRL2, SH3GL3, SH3GLB2, SHB, SHC2, SHISA8, SHROOM1, SIRAL2, SLC12A7, SLC25A21, SLC25A25, SLC25A4, SLC25A42, SLC25A51, SLC27A6, SLC29A2, SLC2A1, SLC2A8, SLC35F2, SLC35G1, SLC38A5,
SLC40A1, SLC44A5, SLC4A2, SLC6A19, SLC6A8, SLCO2B1, SLIT2, SMARCA1, SMIM1, SMOC2, SMTN, SNAP29, SNCA, SNCG, SNTA1, SNX25, SNX9, SOCS2, SOD3, SOHLH1, SORCS1, SORT1, SOX18, SOX6, SP8,
SPEG, SPRY4, SPTA1, SRSF8, SSX1, SSX2, SSX2B, ST3GAL2, STAT5A, STAT5B, STEAP1B, STRIP2, STX2, SUOX, SURF6, SUSD1, SUSD3, SYBU, SYNGR3, TAC4, TACR1, TANGO2, TBC1D3I, TBPL1, TBX18,
TC2N, TCEAL9, TCF15, TEAD4, TENT5B, TFDP2, TFPI, TFR2, TFRC, TGM2, THAP7, THRB, TIMM10B, TK1, TMC6, TMEM191C, TMEM247, TMEM41A, TMEM9, TMOD1, TMPRSS11F, TMUB1, TNFRSF10A, TNNI3, TNNT1,
TNPO3, TNXB, TOP3B, TPD52L1, TPGS2, TPST2, TRAFD1, TRDN, TRIP10, TRIP6, TRPA1, TRUB2, TSPAN12, TSPAN17, TSPYL6, TTLL12, TUBA3C, TUBA3E, TUBAL3, TUSC3, TXNIP, UAP1, UBAC1, UBE2E3, UBE2L3,
UFD1, UGCG, USP45, VASN, VIL1, VPS33A, VWDE, WARS1, WDR35, WDR44, WDR59, WNT5B, WT1, YBX3, YDJC, ZBTB10, ZBTB41, ZC4H2, ZFP36L1, ZIC2, ZNF205, ZNF212, ZNF239, ZNF280A, ZNF280B,
ZNF30, ZNF358, ZNF385A, ZNF404, ZNF485, ZNF512B, ZNF594, ZNF595, ZNF671, ZNF711, ZNF765, ZNF77, ZNF823, ZSCAN9

Study: GSE201309
